N-Nitrosodiethylamine-1.67 mg/kg in Saline-Rat-Kidney-3d
Rattus norvegicus, Enrichr library DrugMatrix

Set type: genes differentially expressed in rat or human cells and tissues after a compound
Resource: https://ntp.niehs.nih.gov/drugmatrix/

Up-regulated or higher (277):
Aadat, Abhd8, Abtb2, Acaa2, Acadm, Acy1, Adi1, Adra1b, Akap4, Alpk3, Amacr, Amfr, Anapc2, Ankrd10, Arf4, Arl2bp, Arl6ip5, Asic3, Atp1a3, Atp1b1, Atp5f1a, Atp6v0b, B3gnt7, Baat, Banf1,
Baz1b, Bdh2, Bet1, Bkgd, Brd2, Btf3, Bzw1, C18h18orf32, C1h11orf98, C1qa, C5h1orf210, C9h2orf69, Calb1, Capn15, Capn9, Card19, Ccng1, Ccni, Cct2, Cd74, Cdc50a, Cdo1, Chmp5, Chrac1, Chrna1,
Ciao2a, Cisd1, Clk4, Cltrn, Cmpk1, Commd6, Comt, Cops9, Cox14, Cox7a2l, Cox7b, Crym, Csde1, Cstb, Cycs, Cyp1a1, Cyp1b1, Cyp2e1, Cyp4a8, Dao, Dapk1, Dcn, Dnaja2, Dock8, Dusp2,
Echs1, Eif3h, Emc2, Emcn, Faap24, Fam76a, Farsb, Fcgr3a, Fmc1, Fmo3, Foxn3, Fst, G0s2, Gadd45gip1, Gatad2b, Gbe1, Gclc, Gclm, Gemin6, Ghdc, Glul, Gnpnat1, Golga7, Gorasp1, Gpha2,
Gpr12, Gpx3, Grhpr, Grpel1, Gsta2, Gsta3, Gstp1, Hcfc1r1, Hfe, Higd2a, Hmgb1, Hnmt, Hoga1, Hpgd, Hpn, Hrk, Hspa8, Hypk, Ibsp, Il33, Ilk, Imp3, Ints13, Irf7, Itm2c,
Katnbl1, Kcna2, Kdelr1, Kgd4, Klhl22, Kmt2b, Lactb2, Lage3, Lamtor2, Laptm4b, Larp4b, Leng9, LOC100910973, LOC103690178, LOC685548, LOC690109, Lrpap1, Luc7l2, Lypla1, Lyz2, Manf, Map2k5, Mccc1, Mdh2, Mgat3,
Mpc1, Mrpl53, Mrps5, Nat8f3, Ncbp1, Ndufb8, Ndufs7, Ndufv2, Nipsnap1, Nptxr, Nudt4, Oas1k, P2rx2, Pabir1, Pck1, Pcmtd2, Pef1, Perp, Pfdn5, Pip5k1c, Pitpnm1, Pkd2, Pklr, Pld2, Pole4,
Polr2i, Ppm1f, Ppp1cb, Ppp1cc, Ppp1r1a, Ppp1r1b, Prpsap2, Psma2, Psmb4, Psmb7, Psmd3, Pth2r, Ptpn7, Pyroxd2, Rai14, Ran, Rbis, Rbm39, Retsat, Rgr, Rhoc, Rims2, Rnf128, Rnf7, Rnls,
Rpl23, Rpl32, Rpl35a, Rpl6, Rps10, Rps11, Rps17, Rps19, Rps20, Rps3a, Rrp7a, RT1-Da, S100b, Samm50, Sar1b, Sars1, Sccpdh, Scn4a, Scoc, Scp2, Selenof, Selenop, Selenow, Septin4, Serpini2,
Sert1, Sft2d1, Sftpd, Sh2b1, Shmt2, Skic8, Slc25a10, Slc7a12, Slco1a1, Slk, Slpi, Smad5, Smagp, Snn, Sostdc1, Spon2, Srrm2, Sstr2, Stard10, Suclg1, Tacr1, Tarbp2, Tbca, Tceal9, Tff3,
Tmbim6, Tmed4, Tmem14c, Tmem223, Tmlhe, Tnf, Tns1, Tram1, Trap1, Trappc6a, Trir, Trnt1, Tspan12, Tuba1b, Txndc12, Uba2, Ubl3, UGT1A6, Usp18, Usp2, Vdr, Vps29, Vps51, Wfdc2, Wls,
Zfp354a, Zfp746

Down-regulated or lower (323):
Prph, Glmp, Npc2, Apoe, Bri3, Atp5mc2, Arl8b, Ciapin1, Slc27a2, Pttg1ip, Hmgn1, Ndrg1, Rbp1, Gstt3, Ppp2r1b, Slc16a1, Wbp2, Rbm10, Acaa1b, Sh3bgrl3, Igfbp5, Cisd3, Tmed9, Psmc2, Prodh2,
Tollip, Vps25, Atp6v1c1, Adss2, Park7, Calm3, Mrpl28, Rnf10, Pacc1, Cdh1, Dpys, Swi5, Pdcd2, Casr, Etnk1, Rbbp7, Rab11a, Clpx, Guk1, Pnp, Prxl2b, Atp6v0e2, Zeb1, Tprg1l, Tubb5,
Zc3h15-ps3, Tpt1, Bex3, Abi3bp, Maf, Rap1gap, Cib1, Msmo1, Uso1, Mtarc2, Ddc, Cd63, Arid2, Zfp469, Tmem183a, Ap2m1, Dpp4, Tln2, Sft2d2, Psph, Tmem252, Akr1a1, Atp5mc3, Anp32a, Eif4e2,
Slc19a1, Phb2, G6pc1, Cwc27, Rhcg, Rnf130, Prelid1, Sod1, Ctsh, Slc25a45, Pcbp1, Htra1, Txnip, Tgoln2, Bckdk, Lamtor1, Slc7a7, Nedd8, Cops6, Sult1c2a, Atp5f1c, C1qbp, Tspan3, Taldo1, Prkra,
Rab17, Pkp2, Stmn1, Rab11fip3, Atp5mc1, Rps8, Crtap, Ppfibp1, Tln1, Epcam, Cnn3, Slc22a1, Cnpy4, Lypla2, Ddit4l, Haao, Dpp7, Phpt1, Plpbp, Rab11fip5, Gpn1, Galnt2, Pgap6, Hmga2, Fahd2a,
Acox1, Clta, Slc4a4, Ube2b, Dus1l, Fam120a, Sae1, Apoo, Ctsl, Cox5a, Uap1l1, Pgk1, Puf60, Adora3, Prps1, Ethe1, Stat3, Akr7a3, Fth1, Commd8, Mogs, Tsc22d1, Mfn2, Micos10, Thada,
Pecr, Abhd17c, Furin, Tubb4b, Dctn5, Ccdc47, Btbd1, Zfp36l1, Plpp3, Lamp1, Gc, Ybx3, C17h6orf62-ps1, Eef1b2, Sdcbp, Khk, Akr1b1, Rbm8a, Mgst1, Rab29, Mrto4, Nek7, St3gal6, Ldhb, Mmp14,
Sec11a, Agxt2, Btbd2, Nop10, Slc25a4, Gadd45a, Wsb2, Emd, Copz1, Vamp2, Wdr83os, Dab2ip, Ip6k1, Map2k1, Slc37a4, Snw1, Igsf11, Acsm2, Ndufa3, Folr1, Rpl10, Pgam1, Pts, HIAT1, Rack1,
Hnrnpm, Tpcn1, Bag3, Id2, Inmt, Ldha, Trim35, Hspe1, Lrp2, C13h1orf115, Use1, Ldhal1, Rbpms2, Ren, Igfbp3, Psmc4, Pmvk, Prdx2, Fxyd2, Defb1, Cfl1, Odc1, Smndc1, Atp5mf, Rtl8a,
Dram2, Vdac2, Ezr, Sf3b2, Upb1, Hao2, S100a4, Slc6a8, Cxxc5, Map4k3, Pnrc1, Pccb, Spp2, Psmb3, Mgp, Mrfap1, Sparc, Sorbs1, Fbp1, Eif4g2, Podxl, Rpl39, Tst, Trak1, Psat1,
Rps15, Akap17a, Ndufaf8, Atp5po, Eif2s1, Ephx2, Scnm1, Apcs, Nr1h4, Abhd14b, Zfand6, Prr13, Pah, Dnajc15, Mrpl41, Gatm, Rnpep, Eef2, Cavin3, Ggh, PTHR1, Nudt16l1, Minpp1, Kank1, Cnot2,
Tmem50b, Pkig, Popdc2, Smpd1, Slc29a3, Nme2, Glb1, Sumo3, Mpst, Alas2, Atp6v1a, Med25, Nrep, Mrpl15, Dync1li2, RGD1561181, Irf2bpl, Jagn1, Rpsa, Glod5, Calm2, Plac8, Bcap31, Dusp7, Sptbn1,
Manba, Tcp1, Rpl10a, Snx5, Acyp1, Txn1, Sat2, Cox18, Slc25a3, Aifm1, Gabarap, Dgkg, Fbxw5, Acss2, Adh1c, Plau, Sdhb, Bmal1, Vdac3, Fads1, Slc25a30, Mcee, Tgm2
